Organism: Homo sapiens
Source: Enrichr library LINCS L1000 Chem Pert
Set type: genes differentially expressed after treatment with a drug or compound
Resource: https://clue.io/

Up-regulated or higher (69):
- ABI2 (abl interactor 2)
- ABL1 (ABL proto-oncogene 1, non-receptor tyrosine kinase)
- ABR (ABR activator of RhoGEF and GTPase)
- ACD (ACD shelterin complex subunit and telomerase recruitment factor)
- AHCYL2 (adenosylhomocysteinase like 2)
- ANK2 (ankyrin 2)
- ARHGAP28 (Rho GTPase activating protein 28)
- ATP6V0A1 (ATPase H+ transporting V0 subunit a1)
- BATF (basic leucine zipper ATF-like transcription factor)
- CA12 (carbonic anhydrase 12)
- CACYBP (calcyclin binding protein)
- CASP6 (caspase 6)
- CAST (calpastatin)
- CBFA2T2 (CBFA2/RUNX1 partner transcriptional co-repressor 2)
- CD3E (CD3 epsilon subunit of T-cell receptor complex)
- CDH3 (cadherin 3)
- CDK2 (cyclin dependent kinase 2)
- CDK2AP1 (cyclin dependent kinase 2 associated protein 1)
- CFAP45 (cilia and flagella associated protein 45)
- CHRDL1 (chordin like 1)
- CHRNA2 (cholinergic receptor nicotinic alpha 2 subunit)
- CLASP2 (cytoplasmic linker associated protein 2)
- CLCN7 (Cl-/H+ antiporter 7)
- CLPX (caseinolytic mitochondrial matrix peptidase chaperone subunit X)
- CRK (CRK proto-oncogene, adaptor protein)
- CTNNAL1 (catenin alpha like 1)
- CXCL2 (C-X-C motif chemokine ligand 2)
- CYP2E1 (cytochrome P450 family 2 subfamily E member 1)
- DLGAP4 (DLG associated protein 4)
- DNAJC9 (DnaJ heat shock protein family (Hsp40) member C9)
- DSG2 (desmoglein 2)
- DTL (denticleless E3 ubiquitin protein ligase adapter)
- DYNLT3 (dynein light chain Tctex-type 3)
- ELP4 (elongator acetyltransferase complex subunit 4)
- EP400 (E1A binding protein p400)
- FOXM1 (forkhead box M1)
- FRS2 (fibroblast growth factor receptor substrate 2)
- FSD1 (fibronectin type III and SPRY domain containing 1)
- GCLC (glutamate-cysteine ligase catalytic subunit)
- GMNN (geminin DNA replication inhibitor)
- GNB5 (G protein subunit beta 5)
- H2BC8 (H2B clustered histone 8)
- HTR5A (5-hydroxytryptamine receptor 5A)
- IDUA (alpha-L-iduronidase)
- IER3 (immediate early response 3)
- IGHMBP2 (immunoglobulin mu DNA binding protein 2)
- IL6ST (interleukin 6 cytokine family signal transducer)
- IMPG1 (interphotoreceptor matrix proteoglycan 1)
- ITGA2B (integrin subunit alpha 2b)
- ITGB1BP1 (integrin subunit beta 1 binding protein 1)
- IVD (isovaleryl-CoA dehydrogenase)
- LMX1B (LIM homeobox transcription factor 1 beta)
- MOG (myelin oligodendrocyte glycoprotein)
- MPZL1 (myelin protein zero like 1)
- MSH6 (mutS homolog 6)
- NAXD (NAD(P)HX dehydratase)
- NOTCH1 (notch receptor 1)
- NPAS2 (neuronal PAS domain protein 2)
- OSBPL7 (oxysterol binding protein like 7)
- PCBD1 (pterin-4 alpha-carbinolamine dehydratase 1)
- PLPP3 (phospholipid phosphatase 3)
- PSG3 (pregnancy specific beta-1-glycoprotein 3)
- RBKS (ribokinase)
- RPL39L (ribosomal protein L39 like)
- SNX11 (sorting nexin 11)
- TCF20 (transcription factor 20)
- VCAM1 (vascular cell adhesion molecule 1)
- YME1L1 (YME1 like 1 ATPase)
- ZNF629 (zinc finger protein 629)

Down-regulated or lower (43):
DHRS2, ATP7A, PLXNA1, CHKA, AREG, PUM2, EIF2S2, ABHD2, GLUD2, BCR, CETN3, DLEC1, CALM1, CEP135, CD69, ATXN7L1, NTRK2, CCNF, ARID5B, EPB41L1, HADHB, ARHGAP25, DPYD, GUCY1B1, BMP7,
VIPAS39, DNAJC4, CRIM1, COL8A1, REX1BD, ZWINT, CEACAM5, ATP6V0A2, PSMC6, C19orf53, URI1, ARHGAP35, DNAH17, CACFD1, CLDN7, DSCR4, SOX11, ACRV1

Gene set: CPC001 HA1E 24H-rs 504393-10.0
